# AC-92-HS43_0.1uM

Organism: Homo sapiens
Source: Harmonizome dataset NIBR DRUG-seq U2OS MoA Box Gene Expression Profiles
Set type: drug perturbation
Association: gene-drug perturbation associations by differential expression of gene following drug perturbation
Measurement: gene expression by RNA-seq

Dose=0.1uM, Colforsin, Adenylate Cyclase Activators targeting ADCY1, ADCY2, ADCY3, ADCY6, ADCY8, ADCYAP1, ADCY4 (Novartis, 47936)

Increased expression (7):
- APRT (adenine phosphoribosyltransferase)
- TUBB (tubulin beta class I)
- RHOG (ras homolog family member G)
- RPS3 (ribosomal protein S3)
- GAPDH (glyceraldehyde-3-phosphate dehydrogenase)
- NOC4L (nucleolar complex associated 4 homolog)
- ZNF740 (zinc finger protein 740)

Decreased expression (1):
- LZIC (leucine zipper and CTNNBIP1 domain containing)

Link: https://pubchem.ncbi.nlm.nih.gov/compound/47936
